Set: CPC011 VCAP 6H-methylandrostenediol-10.0
Species: Homo sapiens
Database: Enrichr library LINCS L1000 Chem Pert
Set type: genes differentially expressed after treatment with a drug or compound
Resource: https://clue.io/

Up-regulated or higher (51):
- KLHL26 (kelch like family member 26)
- HEXA (hexosaminidase subunit alpha)
- ANKRD27 (ankyrin repeat domain 27)
- ADAM22 (ADAM metallopeptidase domain 22)
- ZNF586 (zinc finger protein 586)
- CLEC16A (C-type lectin domain containing 16A)
- GABBR1 (gamma-aminobutyric acid type B receptor subunit 1)
- AMDHD2 (amidohydrolase domain containing 2)
- ITGA2B (integrin subunit alpha 2b)
- APBB2 (amyloid beta precursor protein binding family B member 2)
- ATP11B (ATPase phospholipid transporting 11B (putative))
- LILRB3 (leukocyte immunoglobulin like receptor B3)
- GPR161 (G protein-coupled receptor 161)
- RFC2 (replication factor C subunit 2)
- NOX4 (NADPH oxidase 4)
- CA12 (carbonic anhydrase 12)
- APEH (acylaminoacyl-peptide hydrolase)
- CD163 (CD163 molecule)
- TRAPPC6A (trafficking protein particle complex subunit 6A)
- NPRL3 (NPR3 like, GATOR1 complex subunit)
- BRD3OS (BRD3 opposite strand)
- CSF3R (colony stimulating factor 3 receptor)
- KLK13 (kallikrein related peptidase 13)
- BNIP3 (BCL2 interacting protein 3)
- JUN (Jun proto-oncogene, AP-1 transcription factor subunit)
- CASP1 (caspase 1)
- ATAD2 (ATPase family AAA domain containing 2)
- LPCAT4 (lysophosphatidylcholine acyltransferase 4)
- ATF7IP (activating transcription factor 7 interacting protein)
- FZD1 (frizzled class receptor 1)
- PROS1 (protein S)
- ARFIP1 (ARF interacting protein 1)
- TAF4 (TATA-box binding protein associated factor 4)
- DDX28 (DEAD-box helicase 28)
- B9D2 (B9 domain containing 2)
- HEG1 (heart development protein with EGF like domains 1)
- TRAPPC11 (trafficking protein particle complex subunit 11)
- OXA1L (OXA1L mitochondrial inner membrane insertase)
- DSG2 (desmoglein 2)
- CALY (calcyon neuron specific vesicular protein)
- HNRNPA3 (heterogeneous nuclear ribonucleoprotein A3)
- AFF1 (ALF transcription elongation factor 1)
- GPD2 (glycerol-3-phosphate dehydrogenase 2)
- PTPN22 (protein tyrosine phosphatase non-receptor type 22)
- ARHGAP35 (Rho GTPase activating protein 35)
- UTP25 (UTP25 small subunit processome component)
- LSM14A (LSM14A mRNA processing body assembly factor)
- MRM1 (mitochondrial rRNA methyltransferase 1)
- ARHGAP28 (Rho GTPase activating protein 28)
- CSNK2A1 (casein kinase 2 alpha 1)
- ARID5B (AT-rich interaction domain 5B)

Down-regulated or lower (36):
- ABCA1 (ATP binding cassette subfamily A member 1)
- AKT1 (AKT serine/threonine kinase 1)
- APBB2 (amyloid beta precursor protein binding family B member 2)
- ARMC9 (armadillo repeat containing 9)
- ASAH1 (N-acylsphingosine amidohydrolase 1)
- ASAP3 (ArfGAP with SH3 domain, ankyrin repeat and PH domain 3)
- BMP1 (bone morphogenetic protein 1)
- CARD8 (caspase recruitment domain family member 8)
- CDC5L (cell division cycle 5 like)
- CDKN2D (cyclin dependent kinase inhibitor 2D)
- CHRNA2 (cholinergic receptor nicotinic alpha 2 subunit)
- CLDND1 (claudin domain containing 1)
- CNPPD1 (cyclin Pas1/PHO80 domain containing 1)
- COX5A (cytochrome c oxidase subunit 5A)
- DCAF11 (DDB1 and CUL4 associated factor 11)
- DIPK2B (divergent protein kinase domain 2B)
- DYRK2 (dual specificity tyrosine phosphorylation regulated kinase 2)
- ENTPD4 (ectonucleoside triphosphate diphosphohydrolase 4)
- EPRS1 (glutamyl-prolyl-tRNA synthetase 1)
- FRS2 (fibroblast growth factor receptor substrate 2)
- GPR135 (G protein-coupled receptor 135)
- GRID2 (glutamate ionotropic receptor delta type subunit 2)
- INPP4B (inositol polyphosphate-4-phosphatase type II B)
- KDSR (3-ketodihydrosphingosine reductase)
- MLLT11 (MLLT11 transcription factor 7 cofactor)
- NOP14-AS1 (NOP14 antisense RNA 1)
- PLCB3 (phospholipase C beta 3)
- PLEKHH3 (pleckstrin homology, MyTH4 and FERM domain containing H3)
- PRR5 (proline rich 5)
- PSMG1 (proteasome assembly chaperone 1)
- RBM6 (RNA binding motif protein 6)
- SLC25A4 (solute carrier family 25 member 4)
- SMNDC1 (survival motor neuron domain containing 1)
- SND1-IT1 (SND1 intronic transcript 1)
- SNHG20 (small nucleolar RNA host gene 20)
- SPTAN1 (spectrin alpha, non-erythrocytic 1)
